Organism: Homo sapiens
Source: Harmonizome dataset LINCS L1000 CMAP Chemical Perturbation Consensus Signatures
Set type: small molecule perturbation
Association: gene-small molecule associations by differential expression of gene following small molecule perturbation
Measurement: gene expression by L1000 assay

Increased expression (420):
MYF6, COPB2, MEF2C, SMPX, SPATA31F2P, SH3BP5, ELP1, NRAP, AK5, SIRPG, ATP2A1, TPM3, THRB, MYBPC2, CPA2, ATP1B4, CASQ2, MYOZ2, MYH8, TUBB1, CASQ1, MCL1, ARHGEF9, CDK12, SCGB1D1,
KLHL41, PYGM, TRDN, C11orf21, PSIP1, SCNN1G, PGLYRP4, KCNA2, GS1-600G8.3, PPP1R12B, MYBPH, STX17, MYL2, XIC, MTNR1A, TAAR3P, PKD2L2, KHSRP, ACTN2, PLEK2, IZUMO4, NDUFA2, ABCA8, TTN, AMPD1,
MYOZ1, PNLIPRP1, SEL1L3, CCR4, NELFCD, VGF, SPTB, BTBD2, OGFOD1, MYH6, MRPS2, TRPV2, CSRP3, ZNF460, CLUL1, AAK1, KIF5A, CKMT2, CACNG1, VPS53, CA3, TNNI1, HSDL2, DNAH2, VAMP2,
PPFIA2, NVL, PTENP1, ZP2, CD3E, ZIC1, CD36, BFSP2, AVPR1A, MYH1, LCOR, DGKZ, DLX6, ACAP1, FBXO11, MYOM2, OR12D2, MTRF1L, ANKRD34C, HAUS5, ATXN3L, SIGLEC15, CMA1, UCP1, FN3K,
AKAP5, RNF123, AFF2, ADGRL1, MYL5, SH2D3C, TNNT3, ANAPC2, TRAF3IP3, HSPB3, DDX6, KIF20B, PREPL, PLA2G1B, IAPP, MSX1, TNNC2, POP1, EIF2D, RASSF8, GIMAP5, FGF3, CDKL2, FLT3LG, R3HDM1,
COX6A2, PLA2G12A, TRMT9B, CYP19A1, DCAF1, CDR1, IFNA5, PSMD6, CACNA1S, DIPK2B, RPL3L, KIAA1549L, GABRR1, DLG2, NCBP3, FCMR, MYBPC1, OR1A1, LY9, GABRA1, DUSP13B, TSC22D1, CDC6, SHBG, NECAB2,
GDF11, MAS1, MYLK3, TSPAN32, IL11RA, TESPA1, UBIAD1, SEMA3G, ZFAND5, ZAP70, SLC5A4, ZNF549, ATP1A1, CDK16, MYOT, GSTM5, IL7R, PTH, PRR14, ZNF780B, FMO2, ANK1, TDRD1, PNLIPRP2, NRN1,
DARS2, RIPOR2, GOT2, H2BC14, HTR1F, GP1BA, PPP1R3A, ADRA2A, TRIM2, SLC6A16, TBX21, USP13, BORA, GLRA3, GML, CCNK, DPM2, MYH7, SUV39H1, RCVRN, C5AR2, NPBWR2, CADM3-AS1, INSL3, GVINP1,
DMC1, ZMYM5, GJC1, NEB, TRAT1, KCNK2, GNG13, ASB9, KLRG1, RNF115, ATRNL1, DISC1, GABRB2, GTF3C4, SNED1, PTGDR2, TRPC3, CD27, CKM, APTX, DCC, DPF3, PRF1, FMO1, DNM1L,
UBAP1, TMEM156, FOXB1, VTI1B, GRAP2, TNP2, METTL13, MRPS18C, SLC12A5, GPA33, RPL26, CCNB1, CT55, KCNJ9, MTSS2, ELP5, MS4A1, RAB30, CXCR5, ABHD17A, FOXRED2, CD28, ZNF695, RPAIN, MRPL4,
CELA3A, MYH2, ITGB1BP2, RTF1, ASF1B, UBAP2L, ATP6V1D, PLAA, TPX2, NCDN, PPBP, TBX10, ROS1, ENO3, TNNC1, SLC35B1, ITIH4, OBP2A, PRKAR2A, MYH3, SLC66A3, HOXC10, TEX28, TNNI2, JPH3,
AMBRA1, ENAH, EYA3, KLF12, HRC, CLPS, FXN, PNLIP, MAP3K7CL, MT2A, WDR45B, CLCA2, CD96, TECTA, C1orf56, FEM1C, FAM3C, PFKM, RHD, HTR1E, WDR33, LRTM1, NCBP1, SIRT6, MYL11,
RNF114, MYL3, KSR1, PAX9, SNTG2, NDUFS2, CCN5, DSP, MSX2, SMAGP, GNRHR, ACSL6, FIRRM, RGP1, RAVER2, ECI2, LTB, BIN1, TFAP2B, ZNF106, SPTLC3, KCNV1, PARP11, CILP, ZNF337,
DOLPP1, PPY, PDPR, CTSW, IFNA6, TNFSF11, APOBEC2, PPFIA4, ZNF208, CASP7, AOC2, KCMF1, DLX5, CA8, SLC1A2, SLC8A2, KRT33A, RIPK1, TXK, WRNIP1, TMEM53, CELA2A, TRIM58, COQ8A, PPFIBP1,
PAQR6, PRKN, SH3TC2, GNAT3, PPP4R3B, GREM2, ZNF155, CLTCL1, CPA3, KCNJ14, TXLNG, LRRC17, MAT2A, BTN2A3P, NOX1, ASPM, CPA1, GTF3C5, MYO15A, NPY6RP, KCNH1, CNGB3, SFI1, GPATCH3, SNAPC3,
OGG1, ECEL1, TRHR, DNASE2B, TAS2R14, ADD3, MKI67, ENPEP, ADGRE3, GRIN2D, CAMK2B, LAMA2, DXO, TENT5C, STEAP1B, KIFAP3, DEFA6, GARNL3, RBMS3, EPB41, FGF7, ZFYVE9, SHMT2, HCRTR1, CHRND,
VDAC3, DOCK5, GSK3A, TAAR2, UQCRC2, PRRX1, PLEKHG3, FBXL8, CLPB, GRK6, MMP19, TBX6, NRXN2, RNF144A, PDLIM5, SLC6A15, TRPV1, BMP8B, DOK2, LINC00574

Decreased expression (270):
NR2F6, OCEL1, PCNA, DNAJB6, PLA2G4A, CDS2, SNX19, BBS4, LYN, TNFAIP8, ATRN, DEFB1, CHMP4A, SPR, CAST, PFKL, BAD, REEP5, NMT1, MRPL34, KRT19, SLC23A2, PDE4A, INA, TNFSF4,
CCNJL, CXADR, EVI5, CDC42, TBCA, LSM4, AFP, IQGAP2, BTF3P11, TGIF1, SPINT2, VAMP8, CCND2, ADO, MYCN, HCLS1, C1QB, DMXL1, MKKS, TMEM267, ACOT9, ZNF671, ENOPH1, YIF1A, PGLS,
RPLP0, NBEA, IKZF1, CLTC, PUS3, FKBP1B, ANXA3, TRIM24, VRTN, TGM2, DYNC2I1, PEX12, TMEM187, DUSP3, PTTG1IP, PART1, AP3B2, LINC01963, DPYSL4, PDE10A, MS4A6A, RASSF2, PLSCR1, LDAH, ERCC8,
NSFL1C, PWP2, PHF20, CSNK2A1, ARID3A, AVPR2, SLC16A4, KCNMB2, RNASE6, PSMD10, TBX4, BCAS1, RAG1, ANXA11, AHSG, SMAD2, PTPRN2, TTC33, VPS11, SIGLEC7, CD53, FNDC3A, PAK2, SLA, GOSR2,
PELO, MIR9-1HG, KCNK3, VPS28, ADAP2, GAL3ST4, ARHGDIB, JUP, PSMB1, RGS12, TBC1D12, CSTF3, SLCO2B1, LIG3, TOP2B, TP53TG1, KCNAB1, IRS1, IDH1, EFR3A, ADORA3, GDAP1L1, BBC3, PPP1R14B, INSR,
RBKS, UPK3A, RAB11FIP5, VSIG4, LYPD1, CRYL1, CASP2, EXOC2, FA2H, HNMT, ANKRA2, DRAM1, C1QA, METTL25B, IRF5, DPY19L4, PSCA, TADA2A, RAMP1, FCER1G, ATF7IP2, PDGFC, AHI1, CRYZL1, SPATS2L,
CCR1, CYP4F12, ACKR3, DRC11, PPIP5K2, MYO5C, NCOA4, COLGALT1, GUCA1A, BTG3, NUP62, SNRPB, ZNF609, RBM7, SUOX, B3GNT3, TRPM4, MCOLN1, FGB, PDE9A, DENND2A, SIGLEC1, TMEM51, SNX5, STAC,
NLRP2, ATP9B, APOB, BMI1, ARHGAP26, SIGLEC8, DRD2, TREM2, TMEM100, WDR44, COBL, CUX1, C2, CLCN7, MS4A4A, CDR2L, IRF4, MYL6, SPA17, SLC22A3, CD14, LIN28A, POLG, DZANK1, LGR4,
GPR20, AGFG1, ZNF75D, NLGN4Y, CRMP1, MMP10, RAD51D, SAMSN1, MEX3C, GPRC5C, CD86, MTF2, ZNF423, COQ2, PROZ, ABCC2, FOXJ1, PAFAH2, APOA2, PABPC3, LSG1, RAP2C, DIXDC1, OSTM1, CRIP1,
CNDP2, HEBP2, CDC42EP2, GULP1, NTS, ZNHIT3, TBL1X, IGFBP1, CAB39L, CD209, HSD17B8, ZNF250, ACOX3, EPB41L4A, RNF111, SLC7A7, NT5C2, NANOG, HOXA11, SNX24, SERPINA6, FAM222B, TMEM135, GDPD2, MAMLD1,
MSMB, TCF15, KRT7, DUSP9, ARHGEF10L, PPP2R2B, FOLR1, TSPAN14, ACTL6B, MTM1, CP, ARMCX5, PROC, VWA1, ZNF432, G3BP2, MAPKAPK5, SCARA3, RPS4Y1, HHEX

Set: BRD-K85567359
